# FOXK2 (DataSet_03_419)

Organism: Homo sapiens
Source: KnockTF
Method: differential expression after knockdown or knockout of a transcription factor or cofactor; direction is not given

Most changed genes, in the source's order (500):
CXCL6, COXFA4L3, CXCL5, SAA2, C3, S100A9, SAA1, HLA-DRA, EHF, CCL2, CXCL1, PCDHGB1, FGA, WNT10A, PTGS2, IL6, CSF3, VNN3P, HSP90AB4P, OLR1, MMP7, NEURL3, LDLRAD1, UGT1A1, PIGR,
HMGN5, MGAT3, LTB, CSF2, SUMO4, FABP4, ILDR1, FGB, STRA6, TMPRSS2, HLA-DRB5, CCL7, MUC16, CXCL3, IL4I1, CCL20, UNC5C, PDZK1IP1, RPS15AP10, PCDHB14, CXCL2, ICAM1, PPP1R14D, DEFB1, KLHDC7B,
BMF, SPINT1, LRRCC1, PDE6B, CD74, C2CD4A, CFB, RORC, C1R, TPH1, LCN2, C1S, NPHS1, SRGN, LRRC69, FN1, LRRTM2, SLC2A3, LAT, ZFPM2, C4BPA, COL8A2, RPL23AP32, LMOD3, CCDC18,
RNASE1, FGF2, LGI4, IL1B, PTPRR, IL1A, TNFRSF9, PRR4, POLR2J2, SOD3, PI3, TINAG, PCDHB13, PLAT, ANKRD20A4P, ZMAT1, ARHGEF38, LGR5, PIK3IP1, KIF20B, SOD2, HCN4, SYT11, DOC2B, MALAT1,
MTNR1A, MMP24, ESF1, CENPE, CX3CL1, PDCD1LG2, NEB, TCP11L2, DCHS2, SLC2A12, PCDHGB2, COL9A2, BDKRB2, TAS2R42, TMEFF1, GABARAPL1, LAMP3, ZNF711, ABAT, ANXA8, ALPK2, ONECUT3, SNORA77, TOX, ZNF699,
OAS2, RPL21P44, XAF1, SPARC, CACNA1F, PRPH2, CCDC88A, CP, ZC3H12A, WNT11, BRCA2, NOS2, PDGFRB, HLA-DRB1, SLC34A2, TNFSF14, VWA2, XIRP2, PPIG, LBH, L1CAM, MNS1, PCDHGB7, SPINK5, CREB3L1,
ACTA1, TP53INP2, IRAK3, TUBB2B, CDH1, VNN1, ANKRD26, TRIM29, CSDC2, ISLR, PATE4, RNASE6, SERPINA3, ANKRD18A, EBI3, SLCO1C1, CTSF, FGF19, PCDHGB3, ST6GALNAC2, ACTBL2, PKD2L2, TNFAIP3, PCDHGB5, ACRV1,
B3GALT2, IHO1, GAS2, GPR34, KLKP1, PRSS48, NEXN, ZBTB20, HSP90AA1, IRAK2, MUC6, GPRIN2, UNC13A, TRIM22, AVPR2, DOC2GP, LIN7A, TSHR, CALB1, SLC2A10, ZBED6, CLIC3, HEG1, DDR1, BNIP5,
FPR1, SYNPO, ATP9A, DAPP1, WNT6, NACAD, TRIM31, STAT5A, ATAD5, ATP8B2, CA3, SIRPB1, TLR5, TRIM74, RGS4, NEDD9, GOLGA4, CLSPN, APCDD1L, YPEL2, CNN1, XDH, NTNG2, TRANK1, DDX43,
MTMR7, SULT1C4, PHIP, SMC4, JUP, PLAC8L1, FAM133B, ANKRD36, PINK1, CXCL10, FBXW12, HSP90AA6P, ITPK1-AS1, MBNL3, MLNR, MYCN, PCDHB11, TAS2R10, EEA1, MX1, SYNGR3, ADAMTS14, IRF6, ARMCX2, ANKRD12,
SRPK3, TAS2R4, CENPF, FUCA1, EPSTI1, NAALAD2, CEP152, CASP1, PLTP, OGDHL, ECM2, FAM131B, JAM2, TAF7L, TAS2R20, RARRES1, CEP290, GBP4, FSTL4, WFDC2, ABCG1, DRD2, KIF5A, ALPG, C4A,
SLC15A3, LYAR, ATRX, CCDC150, GDF15, ALOX12P2, CCDC85A, GBP5, KIF21A, PRSS22, SHOC1, INSYN2A, FEZ1, UACA, APOBEC3G, CSPP1, ALOX5AP, DZIP1, FGL2, HHIPL1, IKZF3, LGR6, MFAP4, PDXDC2P, STXBP5L,
UPF3B, ONECUT2, CACNB2, TNS3, LMO3, EPHX3, FAM66B, MUC2, NR2E3, TNFRSF13C, PNRC1, PDE4B, VCAM1, HPN, CALB2, ACOT1, THPO, MAP3K8, KIF14, LOXL4, RIF1, ASB18, SPMIP3, ITPRID1, GRIK1,
HYMAI, IDO1, IGSF6, KLRC2, LYG2, MEF2B, MIR647, NRXN1, PACRG, PCDHGA3, PSG11, SLC39A5, SNORD38A, TAS2R19, UPK1B, ZC3H12B, RAB6B, BDP1, SMC2, PATE2, KLK10, CWF19L2, CNGB1, GFRA3, KCNQ1OT1,
ARHGEF10, LRRN1, ITGAM, KIF3C, SERPING1, COL22A1, SLC38A3, ATP8B4, TNIP1, PBXIP1, ZNF671, OMG, KCNS1, MIR3682, B3GNT7, NFAM1, IL32, RUMY4, IFNE, SLC30A2, GPR37L1, TOP2A, GPRC5B, MYPN, HOXA6,
FHDC1, CEP135, GBP2, ALPL, C2orf66, CACNA2D3, CADM1, CCL13, CST7, DAND5, FLT1, FXYD7, HLA-DQB1, PCDHGA7, PTPRZ1, ROPN1B, TEKT4, TPTE2P3, USP44, BMPR1B, OTUD1, ABHD4, PTGES, HP, THOC2,
CCDC112, LRRC31, FBXO2, IGFBP5, CALML6, KYNU, IKBKE, ACBD7, RPS6KA2, BBC3, BNC1, FAM66A, FLJ42393, KLK14, NHEJ1, PRODH2, RASGRP4, RBM25, PACSIN1, PCK1, CHRD, NKD1, PDK2, SYCP3, AKAP9,
ACVRL1, IGSF10, PCDHGA1, SERPINA5, CHRM3, NOMO3, PCDHGA10, CSF1, BHLHE41, ZNF292, CCL28, BCL2L15, LARP7, B3GNT9, APOBEC2, BCL2A1, BEST2, BEX1, CD7, CHRNE, GPR142, GREM1, HSP90AA4P, ITK, MARK1,
NANOS3, NEUROD2, ONECUT1, PCSK1, SCEL, SLC26A7, SNORD124, TULP2, UBE2NL, VAV3, XKR7, TUBA1A, ST14, PLA1A, DMBT1, SMC3, PDE1C, RAB43, MSH5, GPR37, RRM2, TESC, TMEM229B, EVI2A, ALDH3A1,
SPATA1, TMEM125, CCNG2, LBP, LZTS1, FOXO4, CCDC39, SASS6, TPSD1, CASP8AP2, COL12A1, CDH3, KCNJ10, MAP1B, PROZ, SCN4B, GNB3, EIF5B, PAM16, SCD, TMEM140, CXCL16, WWC3, FRMPD4, PDE3A
